# LJP005 BT20 24H-vemurafenib-10

Organism: Homo sapiens
Source: Enrichr library LINCS L1000 Chem Pert
Set type: genes differentially expressed after treatment with a drug or compound
Resource: https://clue.io/

Up-regulated or higher (22):
ABAT, XBP1, ENPP2, CDK19, ASNS, RGS1, DDIT4, TNS3, DDC, PSMB9, GPX2, MTHFD2, H2BC12, COQ8A, EPRS1, TSC22D3, BCHE, CCND2, EIF4EBP1, FKBP11, MRPS30, KLHDC2

Down-regulated or lower (37):
- AHNAK2 (AHNAK nucleoprotein 2)
- ANXA1 (annexin A1)
- CAV2 (caveolin 2)
- CD24 (CD24 molecule)
- COX6B1 (cytochrome c oxidase subunit 6B1)
- CSGALNACT1 (chondroitin sulfate N-acetylgalactosaminyltransferase 1)
- CSRP1 (cysteine and glycine rich protein 1)
- CYP1B1 (cytochrome P450 family 1 subfamily B member 1)
- DBI (diazepam binding inhibitor, acyl-CoA binding protein)
- DCLK1 (doublecortin like kinase 1)
- EFEMP1 (EGF-like fibulin extracellular matrix protein 1)
- EIF5A (eukaryotic translation initiation factor 5A)
- EMP3 (epithelial membrane protein 3 (MAM blood group))
- FOSL1 (FOS like 1, AP-1 transcription factor subunit)
- FSCN1 (fascin actin-bundling protein 1)
- GABRE (gamma-aminobutyric acid type A receptor subunit epsilon)
- GSN (gelsolin)
- HSPB8 (heat shock protein family B (small) member 8)
- IPO13 (importin 13)
- KRT6B (keratin 6B)
- KYNU (kynureninase)
- LAPTM4B (lysosomal protein transmembrane 4 beta)
- MMP7 (matrix metallopeptidase 7)
- NEFH (neurofilament heavy chain)
- PRSS23 (serine protease 23)
- S100A8 (S100 calcium binding protein A8)
- SERPINB3 (serpin family B member 3)
- SET (SET nuclear proto-oncogene)
- SLC6A14 (solute carrier family 6 member 14)
- TGFBI (transforming growth factor beta induced)
- TUBB2A (tubulin beta 2A class IIa)
- TUBB3 (tubulin beta 3 class III)
- TUBB4B (tubulin beta 4B class IVb)
- TUBB6 (tubulin beta 6 class V)
- VCAN (versican)
- WWTR1 (WW domain containing transcription regulator 1)
- YWHAH (tyrosine 3-monooxygenase/tryptophan 5-monooxygenase activation protein eta)
